Silenced gene: ELMO3
Species: Homo sapiens
Database: CM4AI KOLF21J CRISPRi Gene Perturbation Atlas, Harmonizome

Up-regulated genes (220):
RAD51AP2, CCNA1, GDPD3, SLC22A24, NEK5, SERINC4, MICOS10-NBL1, SH2D1B, RPL29, DCST1, CUL3, NELL1, GREM2, LYN, TMEM209, SQLE, NKD2, CLEC2A, OR9H1, SPATA45, CD79B, CAPZA1, GPT, SMLR1, WFDC5,
CLNK, CNTF, NAT16, TRIM15, VPS13D, CAPN7, CSDC2, CSF2RA, DNAI2, LDB3, MAGED4, NEU4, RLBP1, CPAP, PIH1D2, LRRC36, PLIN4, HGD, LMOD3, MT1A, MYO18B, RAD21L1, SNX31, CXCR6, IL34,
XPNPEP1, LRRK2, SLC28A1, CYP27B1, GJB5, SPMIP5, NPFFR1, CDH22, GOLGA6A, HMGCLL1, NRROS, MLANA, CABP4, CD300A, ZNF841, COL6A1, ZNF490, LRRC38, OR2AG1, PRDX2, ODAD1, IMPG1, FERMT1, PECAM1, FSTL1,
UBE2L5, VN1R2, FPR1, ABCA10, PADI3, CACNG1, NUPR1, ZNF182, CSAG3, C13orf46, DCT, LCN1, GYPE, NOD2, LAIR1, FAM229A, DPRX, PCDHA4, HNF1B, HSPB9, KLHL33, CDC42EP1, GABRB1, LARS1, GH2,
TTC29, MICAL2, LIX1, ERFE, ZNF703, PMP22, CLEC18B, SYNDIG1L, TMEM176A, SERPINA11, ZMYND11, GCSAML, SLC5A8, RIIAD1, UPK1A, TMIE, NECAB1, CRYBA1, C2CD4B, P2RY8, MAP1LC3C, IL5RA, GNGT2, TAS2R31, EIF2S3B,
OVCH2, MIA, CPSF4L, HABP2, ZNF548, INHBA, CHRNG, ARSI, BLVRB, CCNI2, VSTM2A, INHA, IBSP, C5orf24, PCDHA7, RHEX, DUSP26, CD38, TEKT5, SRARP, SPOP, CHRFAM7A, MEIKIN, CBLIF, TRIB1,
ESPNL, AKR1C8, AVP, GPRC5A, NUDT8, FLI1, FGF18, C11orf52, ANGPTL8, SMPD3, SEMA3G, DPPA3, CDSN, GPR17, HIF1A, PDCD10, TRAPPC13, GJB3, SBF1, RASL10A, PROZ, ZMYND10, LRRC73, CLCF1, CCDC198,
STKLD1, TLR5, CLCC1, ADRB1, CLRN1, FAM186A, LAT, DUSP5, NAPSA, CRIP2, CAMK2B, SLC5A11, SH3BP4, ARV1, ZNF467, CFAP58, NSUN5, FIMP1, LRRD1, FOXJ1, MRC1, NPR3, SOAT2, S100B, IL9R,
BRINP2, GPR22, ZNF875, TRIM7, PKHD1L1, LTB4R, CHIC1, NPPA, PCDHGB1, WFDC13, ADAM21, RNF17, RAI1, HRH4, IGIP, ADAT3, KCNMB4, SPINT3, BTN3A3, BIRC3
